Gene set: BRD-K30199352
Species: Homo sapiens
Database: Harmonizome dataset LINCS L1000 CMAP Chemical Perturbation Consensus Signatures
Set type: small molecule perturbation
Association: gene-small molecule associations by differential expression of gene following small molecule perturbation
Measurement: gene expression by L1000 assay

Increased expression (194):
ABCB7 YAP1 LRP5L LINC00472 VANGL1 PSRC1 GMPR2 CDCA3 IGBP1 TRIM13 CSF2RA CREBZF EIF3G ZNF202 UBE2C LTF ADM PPFIBP2 USP49 DDX47 TIAL1 SH2D4A KRT15 GLRB ACVR2B
WEE1 HAS2 PAXBP1 UQCC1 HLA-DQA1 LRP2 MYC APEX1 KAT2A ADCY8 SLC25A6 TXLNG MNX1 MUC4 SNHG32 IFT140 NOP2 H2AX ORC2 ATP7B DHX35 NUBP1 CCNB1IP1 ZNF43 ECSIT
PARD3 RAB38 PTPRM ZNF93 MIS18BP1 PLAAT2 EPS8L1 KCNJ16 ZNF33B HJURP IFT46 ZFP36L1 COA3 PPP4R3A INTS14 GABRP OGFRL1 SCAND1 PCID2 METTL3 CCN3 GABPA ARHGEF28 EGOT TTLL4
PHB2 DAPK2 MRPS27 TARBP2 TYW1 TCEA1 TACC2 NIF3L1 QSER1 SAV1 SLC25A38 TOX3 ASB13 GSPT2 CUL4A DNAI1 TERF2 CYP2R1 ANKRD36 ZNF74 MAP3K20 TRMT11 MUC5AC CST7 TPX2
ZNF576 CATSPERB MALT1 BCL7A SCAF8 USP16 NUP98 BUB1 FIRRM PPP1R3C NFKBIL1 EIF2D ANKRD6 DDX31 PMPCA SPDL1 TMEM231 BMPR1B AGBL2 LDHB DEPDC1 SLC66A1 LATS1 PLPP3 TAF1D
NPEPPS SFI1 LETMD1 EIF3F FBXL2 PPP2R2D KIT DRC4 METTL17 ERCC6L CEACAM6 SDR39U1 GPRC5A LRRC23 RBM28 LINC00339 SLC61A1 CDC14B IQCH GRWD1 CAPG GCLM AGTR2 PRDM16 CYREN
HIGD2A UCP1 ADNP TASOR2 LRRC37A4P TMEM80 PCBP2 CEP295 CRACDL MAGI2 RBM7 LPXN KCNC2 BFAR DZANK1 TESMIN TMEM43 LDAF1 MILR1 NDC1 ZNF16 RSL1D1 GRIA2 CIAO3 PPAN
PITPNC1 CDKAL1 EHF HLA-DQB2 ARHGAP22 KIF24 NGDN LRIG2 GNAT3 TMED1 DPH5 CCNO PRDM9 BIRC2 POLDIP3 SNRPN MRPS34 HOXB3 RYK

Decreased expression (179):
ASCC3, FEZ1, SPCS3, TIE1, ACSL1, DUSP6, FH, ARPC2, REEP1, PKIA, SLC30A9, DPYSL3, ERVMER34-1, ADH5, SLC36A1, NID1, PLXND1, RAMP2, HACD2, LYVE1, GDI1, INSL3, DECR1, TFAP2A, SCARB1,
NES, AOC3, TMEM109, C5orf22, MARCO, FKBP1A, GAA, EFCAB14, ATP6AP1, ZNF350, SYT1, CDIPT, SLC46A3, EBNA1BP2, ATG3, PTPN1, TAX1BP3, ALAS1, SP110, CPT2, OCRL, CETN3, FAM30A, ELAC2, FDPS,
CRYBG1, TSPAN13, COX6C, RAB21, IGFBP2, NUP93, TMSB15A, TGM3, AREL1, PHKB, SMPD3, ATMIN, PCYOX1L, ORC6, CRP, EGR3, CBR4, GREB1, SDC3, PARP1, KCNMB2, PELI1, HS2ST1, CACNG4, SUSD6,
HOXD3, PREP, PTGER4, MIA3, CSHL1, DPYSL2, EGR4, SLC30A1, RAB17, ADIPOR1, GUSB, SOX3, SST, MRPS10, FBLN1, PCDH7, DNPEP, TMSB10, ETNK2, VNN2, TWIST1, L1CAM, ACOT7, LPIN1, MMD,
SNX10, PITPNA, OLFML3, ELOVL6, KIAA0232, FANCA, OSBPL8, TFRC, EPRS1, ARHGAP4, FETUB, KIAA0040, HADHA, LAMB1, TSPAN3, WWP1, R3HDM2, SH3BP5, NR0B2, GPR137B, PRR36, GFRA3, ANK3, HNRNPA2B1, HOXC13,
LRTM1, SMTN, LIMS3, SERPINA7, SERPINA5, UFM1, TENM3, PHTF2, ACRV1, FABP1, PIGZ, PIK3C2A, ARHGAP45, NUDC, MEST, APOB, INHBE, UBB, PDGFB, CDH5, CCNA1, AREG, USP46, TMEM74B, KDELR2,
RORB, EPPK1, NAPA, MCL1, UXS1, MKKS, RPS27, CEMIP2, KLK11, ERGIC2, YIPF3, RAP1B, IMPDH1, GGCT, TMX4, DGKA, PNMA1, STK10, SEZ6L2, CRYBA4, PPP1CB, NSG1, ZFAND6, KNG1, NOVA2,
ROBO4, NMNAT2, C9orf78, TUBA1A
